Organism: Mus musculus
Source: Enrichr library RNAseq Automatic GEO Signatures Mouse
Set type: genes differentially expressed between conditions of a GEO RNA-seq study

Up-regulated or higher (250):
Scart1, Nek2, Mcub, Rhno1, E2f8, Ccnb1, Ccdc136, Mlf1, Smc2, F2rl2, Gm2a, Spag5, Rrm2, Upp1, Cd74, Diaph3, Cip2a, H2-T22, Ncaph, Kpna2, H2-Ab1, Asf1b, Mybl1, Ezh2, Dnase1l3,
Pik3c2b, Tacc3, Art2a, Igtp, Tk1, Chst2, Ano7, Gbp6, Sgcb, Togaram2, Arhgap11a, Vcpkmt, Scyl1, S100a4, Neb, Kif23, Pclaf, Herc1, Gm10293, H2-Eb1, Cdca5, Gvin-ps4, Racgap1, Cdk2, Tap1,
Tspan2, Kif22, Litaf, Prr11, Chaf1a, Foxm1, St6galnac6, Shcbp1, Anxa4, Cnksr1, Glrx, Gm6478, Cks1b, Pole2, Cyp51, Cd226, Casp4, Agfg2, Tspan31, Cenpe, Spdl1, Pmf1, Mbnl3, Top2a, Cish,
Dclk2, Cnot9, Hmgn2, Dapk2, Ccnb2, Tmprss13, Cenpn, Arhgap33, Brd4, Plk1, Ssr1, Pdcd1, Cenpf, Atxn1, Ccna2, Cxcr6, Mastl, Ada, Pimreg, Cep170b, Ass1, Kif11, Lilrb4b, Tubb5, Kif4,
Idi1, Nebl, Lim2, RP23-41B18.5, Tspoap1, Epdr1, Mad2l1, Fen1, Edaradd, Cdkn3, Depdc1a, S1pr1, Camk4, Wdhd1, Lrp8, Dock5, Fgd5, Gadd45g, Itgb4, Fbxo5, Ska1, Tbc1d2, Mlkl, Cnnm4, Gbp2,
Tnfsf13b, Btnl5-ps, Gsn, Tmem50b, Gm14176, Il10, Ska3, Tnfsf10, Sh2d5, Slc39a6, Mybl2, Slc25a29, Cenpw, Lgals4, Def6, Zfp696, Mis18bp1, Nusap1, Aurkb, 2610318N02Rik, Plac8, Cdca2, Smpdl3b, Soat1, Cenpm,
Gpsm2, Paqr4, Cdk1, Ckap2, Snx10, Avil, Cdc20b, Rad51, Pltp, Mki67, Tnfrsf25, Pmvk, Dennd3, Gas2l3, Zmynd8, Incenp, Ryr1, Rad54b, Cdk6, Pif1, Nxnl2, Hmmr, Cenpk, Ica1, Rab5a,
Tjp3, Nuf2, Sun1, Itgb7, Ly6a, Coxfa4l3, Cx3cr1, Cenpl, Hspa2, Cit, Tbx21, Mxd3, Idi1-ps1, Ifitm1, Muc20, Tmem106a, Ppp2r5c, Spc25, Adam8, Lmnb1, Ttyh2, Dusp14, Gm11992, Bard1, Pbk,
BC021614, Fabp5, H2-DMb1, Clic4, Tpx2, Mthfd2, Capg, Sgo1, Pask, F2r, Cbx5, Klrg1, Nsd2, Golt1b, Dbf4, Gdf11, Pim2, Plcg2, Sulf2, Spc24, Ccdc6, Knstrn, Xdh, App, Inpp4a,
Gpx8, Fgl2, Bub1, Serpinb1a, Slc29a1, Slc11a1, 2900026A02Rik, Kcnn4, 4930579G24Rik, C1qtnf6, Nlrc5, Sntb1, Pik3r6, Lgals3, Fnbp1, Cdca3, Tyms, Birc5, Snap47, Bub1b, Prc1, Cdca8, H2-Aa, Chaf1b, Prss16

Down-regulated or lower (250):
Gpr55, Camk2n1, Sgce, Zfp629, Nat8b-ps, Gstm7, Tgif1, Rpl13-ps3, Cnksr3, Fbxw10, Peli1, Prss2, Tnni1, Ptger2, G0s2, Slc37a2, Fam169a, Aff3, Rab39a, Slc25a33, Tdrkh, Ifi44, B630019K06Rik, Gm12411, Trdv5,
Oasl2, Tceal8, Pigp, Nlrp10, Selenop, Msrb2, Samd3, Mef2c, Cracdl, Nrgn, Hsd17b1, Plxna3, Slc25a27, Sv2a, Atp2b2, Nsg2, Slc26a11, Fmo1, Slc44a5, Klra4, Atp6v0d2, Gtf2a1l, Lrrc23, Abcg2, Pde4d,
Tnfsf11, Ddc, Nr2c1, Serpinb9b, Klra14-ps, Gzmm, Sall3, Cd9, Gm21909, Klra1, Zfp286, Grm4, RP24-462N24.2, BC026585, Sox6, Syde1, 4930486L24Rik, Emb, Jmy, Gm7694, Irs2, Cd163, Tspan6, Gm14125, Ssh2,
Klra11-ps, Adgrl4, Nr4a2, Clip3, Cd83, 2810025M15Rik, Ms4a15, Angpt1, Tmem108, Ccl3, Klf7, Nectin4, Zfp109, Ppm1l, Satb1, Tmem86a, Zfp827, Vegfc, Afap1, Cxxc5, Cym, Rgs16, Nedd4l, Colq, Dip2c,
Fmo5, As3mt, Gm15854, Mogat1, Fam174b, Cuedc1, Cd55, Ak8, Rec8, Rpgr, 9930022D16Rik, Zbed6, Sqor, Lyplal1, Gm12466, Stab2, Bpi, Rsph9, Zfp608, Aldh2, Myb, Izumo1r, Clec2i, Thra, H4c14,
Afp, Cbl, Itm2a, Traf1, Arhgap5, Gsta3, Dpysl5, Grtp1, Sorcs2, Slc7a4, Fndc4, Nhsl1, Ddit3, Ppic, Lrrc25, Cxcr5, Abi3, Serpine2, Txnrd3, Lrig3, Gm28438, Slc12a3, Klhdc9, Cd300lf, Pak1,
Adgra3, Nr3c2, Chl1, Xlr, Rab17, Icam2, Tnfrsf22, St3gal6, Gm28437, Ccdc88a, Lamb1, Fcgr3, Sell, Cd63, Eomes, Ctla2a, Cpq, Eya1, AI429214, Atp1a3, Ifi27, Plppr2, Ppargc1a, Cnga1, Ca10,
Kifc3, 1700084J12Rik, Lypd6b, Peg12, Ces2c, Rab20, Trdc, Ugt1a7c, Rnase6, Maml3, Ugt1a6b, Rnf217, Ifi27l2a, Acsl3, Chad, Iqsec2, Zfp612, Ugt1a9, Gapt, Bach2, Mgmt, Tcn2, Gm4956, Abtb3, Trbc1,
Kif13a, Selenbp1, Spin2c, Limd2, Trf, Cmya5, Phactr3, Fam184a, Tpk1, Hebp2, Cd28, Wdr72, Rbfox3, Gm20878, Mcam, Zbtb20, Mgll, Cd72, Zscan18, Khdc1c, Fcrl6, Klra8, Gm28661, Bcl9, Enc1,
Snx30, Zfp395, Fhit, Gstm1, Kng2, Klra10, Lpcat2, Gm5124, Atp6v1g3, Ccr7, Penk, Trabd2b, Plscr4, 2810459M11Rik, Ttc28, Pbx1, Crtam, Batf3, Ptprk, Mageh1, Ptpn5, Ugt1a6a, Card6, Kit, Ldb2

Gene list: Ilc1S Uninfected Toxoplasma Gondii-Infected GSE124313 2
Study: GSE124313
